rilmenidine-6512
Homo sapiens, Harmonizome dataset CMAP Signatures of Differentially Expressed Genes for Small Molecules

Set type: small molecule perturbation
Association: gene-small molecule associations by differential expression of gene following small molecule perturbation
Measurement: gene expression by microarray

Increased expression (98):
- A2M (alpha-2-macroglobulin)
- ACACB (acetyl-CoA carboxylase beta)
- ACAN (aggrecan)
- ADRA1A (adrenoceptor alpha 1A)
- AKR1C1 (aldo-keto reductase family 1 member C1)
- AKR1C2 (aldo-keto reductase family 1 member C2)
- AMPH (amphiphysin)
- AP1S1 (adaptor related protein complex 1 subunit sigma 1)
- APBB2 (amyloid beta precursor protein binding family B member 2)
- AQP3 (aquaporin 3 (Gill blood group))
- BAX (BCL2 associated X, apoptosis regulator)
- BCKDHB (branched chain keto acid dehydrogenase E1 subunit beta)
- BHMT2 (betaine--homocysteine S-methyltransferase 2)
- BTF3P11 (basic transcription factor 3 pseudogene 11)
- BTN3A3 (butyrophilin subfamily 3 member A3)
- C8orf44 (chromosome 8 putative open reading frame 44)
- CAMK2G (calcium/calmodulin dependent protein kinase II gamma)
- CAMK4 (calcium/calmodulin dependent protein kinase IV)
- CAPN9 (calpain 9)
- CASP2 (caspase 2)
- CC2D1A (coiled-coil and C2 domain containing 1A)
- CCDC71 (coiled-coil domain containing 71)
- CD52 (CD52 molecule)
- CELA2A (chymotrypsin like elastase 2A)
- COQ8B (coenzyme Q8B)
- CTNS (cystinosin, lysosomal cystine transporter)
- CXCR6 (C-X-C motif chemokine receptor 6)
- CYBB (cytochrome b-245 beta chain)
- DCC (DCC netrin 1 receptor)
- DNAJA4 (DnaJ heat shock protein family (Hsp40) member A4)
- DST (dystonin)
- DTNA (dystrobrevin alpha)
- EFS (embryonal Fyn-associated substrate)
- EPHX2 (epoxide hydrolase 2)
- EXOC7 (exocyst complex component 7)
- GALR2 (galanin receptor 2)
- GNAQ (G protein subunit alpha q)
- GREB1 (growth regulating estrogen receptor binding 1)
- GRK2 (G protein-coupled receptor kinase 2)
- GRK5 (G protein-coupled receptor kinase 5)
- H2AC16 (H2A clustered histone 16)
- H2BC4 (H2B clustered histone 4)
- HDAC7 (histone deacetylase 7)
- HIRA (histone cell cycle regulator)
- HMOX1 (heme oxygenase 1)
- HPR (haptoglobin-related protein)
- ICOSLG (inducible T cell costimulator ligand)
- IGF1R (insulin like growth factor 1 receptor)
- IL2RG (interleukin 2 receptor subunit gamma)
- INPP4A (inositol polyphosphate-4-phosphatase type I A)
- ISG20 (interferon stimulated exonuclease gene 20)
- ITGB3 (integrin subunit beta 3)
- KBTBD11 (kelch repeat and BTB domain containing 11)
- KIF5A (kinesin family member 5A)
- LY9 (lymphocyte antigen 9)
- MAP2K2 (mitogen-activated protein kinase kinase 2)
- MAP2K7 (mitogen-activated protein kinase kinase 7)
- MBD1 (methyl-CpG binding domain protein 1)
- MBD3 (methyl-CpG binding domain protein 3)
- MST1 (macrophage stimulating 1)
- MST1R (macrophage stimulating 1 receptor)
- MTA1 (metastasis associated 1)
- MUC5AC (mucin 5AC, oligomeric mucus/gel-forming)
- NCOR2 (nuclear receptor corepressor 2)
- NF2 (NF2, moesin-ezrin-radixin like (MERLIN) tumor suppressor)
- NPPA (natriuretic peptide A)
- NSD2 (nuclear receptor binding SET domain protein 2)
- OPA3 (outer mitochondrial membrane lipid metabolism regulator OPA3)
- PDLIM3 (PDZ and LIM domain 3)
- PHF2 (PHD finger protein 2)
- PMFBP1 (polyamine modulated factor 1 binding protein 1)
- PPP1R9A (protein phosphatase 1 regulatory subunit 9A)
- PPP4R3A (protein phosphatase 4 regulatory subunit 3A)
- PROZ (protein Z, vitamin K dependent plasma glycoprotein)
- PTGDS (prostaglandin D2 synthase)
- PTPN1 (protein tyrosine phosphatase non-receptor type 1)
- PTPRT (protein tyrosine phosphatase receptor type T)
- RAD23B (RAD23 nucleotide excision repair protein B)
- RASGRF1 (Ras protein specific guanine nucleotide releasing factor 1)
- RASSF8 (Ras association domain family member 8)
- REM1 (RRAD and GEM like GTPase 1)
- S100A13 (S100 calcium binding protein A13)
- SHFL (shiftless antiviral inhibitor of ribosomal frameshifting)
- SLC7A8 (solute carrier family 7 member 8)
- SLCO4C1 (solute carrier organic anion transporter family member 4C1)
- SPTBN1 (spectrin beta, non-erythrocytic 1)
- SRC (SRC proto-oncogene, non-receptor tyrosine kinase)
- STX7 (syntaxin 7)
- TAPBP (TAP binding protein)
- TM4SF1 (transmembrane 4 L six family member 1)
- UPK1A (uroplakin 1A)
- WFDC2 (WAP four-disulfide core domain 2)
- WNK1 (WNK lysine deficient protein kinase 1)
- WSB1 (WD repeat and SOCS box containing 1)
- XIAP (X-linked inhibitor of apoptosis)
- ZNF277 (zinc finger protein 277)
- ZNF37BP (zinc finger protein 37B, pseudogene)
- ZNF532 (zinc finger protein 532)

Decreased expression (98):
- ACTL8 (actin like 8)
- AMH (anti-Mullerian hormone)
- ANKZF1 (ankyrin repeat and zinc finger peptidyl tRNA hydrolase 1)
- ANXA2P3 (annexin A2 pseudogene 3)
- ARR3 (arrestin 3)
- ATP7B (ATPase copper transporting beta)
- BCORL1 (BCL6 corepressor like 1)
- BIRC7 (baculoviral IAP repeat containing 7)
- BMP15 (bone morphogenetic protein 15)
- C8ORF60
- CCDC9 (coiled-coil domain containing 9)
- CD82 (CD82 molecule)
- CGA (glycoprotein hormones, alpha polypeptide)
- CNNM1 (cyclin and CBS domain divalent metal cation transport mediator 1)
- COX6A2 (cytochrome c oxidase subunit 6A2)
- CYP26A1 (cytochrome P450 family 26 subfamily A member 1)
- CYP4F11 (cytochrome P450 family 4 subfamily F member 11)
- CYP7B1 (cytochrome P450 family 7 subfamily B member 1)
- ELP3 (elongator acetyltransferase complex subunit 3)
- ENTPD7 (ectonucleoside triphosphate diphosphohydrolase 7)
- FBXO22 (F-box protein 22)
- FGL1 (fibrinogen like 1)
- FLT4 (fms related receptor tyrosine kinase 4)
- FRK (fyn related Src family tyrosine kinase)
- GALK1 (galactokinase 1)
- GALT (galactose-1-phosphate uridylyltransferase)
- GATA4 (GATA binding protein 4)
- GNB1L (G protein subunit beta 1 like)
- GPR3 (G protein-coupled receptor 3)
- GRTP1 (growth hormone regulated TBC protein 1)
- GTF3C5 (general transcription factor IIIC subunit 5)
- HCFC2 (host cell factor C2)
- HIVEP3 (HIVEP zinc finger 3)
- HLA-DRB1 (major histocompatibility complex, class II, DR beta 1)
- HOXA4 (homeobox A4)
- HOXB2 (homeobox B2)
- HSD17B1 (hydroxysteroid 17-beta dehydrogenase 1)
- HTR1E (5-hydroxytryptamine receptor 1E)
- IDI2-AS1 (IDI2 antisense RNA 1)
- IFT54 (intraflagellar transport 54)
- KCNK12 (potassium two pore domain channel subfamily K member 12)
- KCNS1 (potassium voltage-gated channel modifier subfamily S member 1)
- KDM5C (lysine demethylase 5C)
- KHDRBS2 (KH RNA binding domain containing, signal transduction associated 2)
- KLHL25 (kelch like family member 25)
- KLK5 (kallikrein related peptidase 5)
- KREMEN2 (kringle containing transmembrane protein 2)
- LMTK1 (lemur tail kinase 1)
- LOC729164
- LRRC61 (leucine rich repeat containing 61)
- LYPD1 (LY6/PLAUR domain containing 1)
- METTL16 (methyltransferase 16, RNA N6-adenosine)
- MMP2 (matrix metallopeptidase 2)
- MTSS2 (MTSS I-BAR domain containing 2)
- MUC3A (mucin 3A, cell surface associated)
- MYO1E (myosin IE)
- NEDD4 (NEDD4 E3 ubiquitin protein ligase)
- NMU (neuromedin U)
- OLFML2A (olfactomedin like 2A)
- PADI1 (peptidyl arginine deiminase 1)
- PDE6B (phosphodiesterase 6B)
- PLEKHO2 (pleckstrin homology domain containing O2)
- PSME3IP1 (proteasome activator subunit 3 interacting protein 1)
- RHBDF2 (rhomboid 5 homolog 2)
- RNF126P1 (ring finger protein 126 pseudogene 1)
- RNF31 (ring finger protein 31)
- RPGRIP1L (RPGRIP1 like)
- RPP14 (ribonuclease P/MRP subunit p14)
- S100A9 (S100 calcium binding protein A9)
- SAYSD1 (SAYSVFN motif domain containing 1)
- SCAI (suppressor of cancer cell invasion)
- SCGB2A2 (secretoglobin family 2A member 2)
- SCN10A (sodium voltage-gated channel alpha subunit 10)
- SECISBP2 (SECIS binding protein 2)
- SECTM1 (secreted and transmembrane 1)
- SGCG (sarcoglycan gamma)
- SLC12A7 (solute carrier family 12 member 7)
- SLC47A1 (solute carrier family 47 member 1)
- SLC68A1 (solute carrier family 68 member 1)
- SPINK5 (serine peptidase inhibitor Kazal type 5)
- TAOK1 (TAO kinase 1)
- TBL1XR1 (TBL1X/Y related 1)
- TDRD1 (tudor domain containing 1)
- TET3 (tet methylcytosine dioxygenase 3)
- TMUB2 (transmembrane and ubiquitin like domain containing 2)
- TPRA1 (transmembrane protein adipocyte associated 1)
- TRMT9B (tRNA methyltransferase 9B (putative))
- TUBG2 (tubulin gamma 2)
- UBQLN4 (ubiquilin 4)
- VCPIP1 (valosin containing protein interacting protein 1)
- VIM (vimentin)
- VLDLR (very low density lipoprotein receptor)
- ZKSCAN3 (zinc finger with KRAB and SCAN domains 3)
- ZMYM3 (zinc finger MYM-type containing 3)
- ZNF16 (zinc finger protein 16)
- ZNF442 (zinc finger protein 442)
- ZNF747 (zinc finger protein 747)
- ZNF804A (zinc finger protein 804A)
